Organism: Homo sapiens
Source: Enrichr library LINCS L1000 Chem Pert
Set type: genes differentially expressed after treatment with a drug or compound
Resource: https://clue.io/

Up-regulated or higher (35):
- P2RY2 (purinergic receptor P2Y2)
- ZNF79 (zinc finger protein 79)
- POU3F2 (POU class 3 homeobox 2)
- ZNF586 (zinc finger protein 586)
- PTPN21 (protein tyrosine phosphatase non-receptor type 21)
- COCH (cochlin)
- CBLL1 (Cbl proto-oncogene like 1)
- IDH2 (isocitrate dehydrogenase (NADP(+)) 2)
- RTN3 (reticulon 3)
- HADHA (hydroxyacyl-CoA dehydrogenase trifunctional multienzyme complex subunit alpha)
- NPAS2 (neuronal PAS domain protein 2)
- LMF2 (lipase maturation factor 2)
- NOX4 (NADPH oxidase 4)
- ZNHIT6 (zinc finger HIT-type containing 6)
- KRT31 (keratin 31)
- RBCK1 (RANBP2-type and C3HC4-type zinc finger containing 1)
- CALU (calumenin)
- DICER1 (dicer 1, ribonuclease III)
- NPEPL1 (aminopeptidase like 1)
- STIMATE (STIM activating enhancer)
- P2RY14 (purinergic receptor P2Y14)
- VIPAS39 (VPS33B interacting protein, apical-basolateral polarity regulator, spe-39 homolog)
- NREP (neuronal regeneration related protein)
- CHD8 (chromodomain helicase DNA binding protein 8)
- POLG2 (DNA polymerase gamma 2, accessory subunit)
- PHGDH (phosphoglycerate dehydrogenase)
- OR10J1 (olfactory receptor family 10 subfamily J member 1)
- MELK (maternal embryonic leucine zipper kinase)
- HSP90B1 (heat shock protein 90 beta family member 1)
- KIF15 (kinesin family member 15)
- ZNHIT3 (zinc finger HIT-type containing 3)
- HUS1 (HUS1 checkpoint clamp component)
- RPA1 (replication protein A1)
- REEP4 (receptor accessory protein 4)
- IDH3A (isocitrate dehydrogenase (NAD(+)) 3 catalytic subunit alpha)

Down-regulated or lower (18):
AP3S2, CACFD1, ITGB5, CIB2, FAM149B1, SLC35F2, CHI3L1, BBX, CEP83, ESRRA, DOCK2, APOE, HMBS, COG7, DSG2, DTNB, BDH2, FAT1

Gene set: CPC006 SW948 6H-BRD-K81473043-0.35
